# LJP006 HS578T 3H-CGP-60474-10

Organism: Homo sapiens
Source: Enrichr library LINCS L1000 Chem Pert
Set type: genes differentially expressed after treatment with a drug or compound
Resource: https://clue.io/

Up-regulated or higher (69):
- ACAD8 (acyl-CoA dehydrogenase family member 8)
- ALCAM (activated leukocyte cell adhesion molecule)
- ALOX5 (arachidonate 5-lipoxygenase)
- AP2B1 (adaptor related protein complex 2 subunit beta 1)
- BCHE (butyrylcholinesterase)
- BPHL (biphenyl hydrolase like)
- BST2 (bone marrow stromal cell antigen 2)
- CAV2 (caveolin 2)
- CCL20 (C-C motif chemokine ligand 20)
- CEACAM6 (CEA cell adhesion molecule 6)
- CETN2 (centrin 2)
- CFD (complement factor D)
- CFH (complement factor H)
- CHKB (choline kinase beta)
- CHMP4A (charged multivesicular body protein 4A)
- CILP (cartilage intermediate layer protein)
- CLC (Charcot-Leyden crystal galectin)
- COL11A1 (collagen type XI alpha 1 chain)
- COL3A1 (collagen type III alpha 1 chain)
- COMP (cartilage oligomeric matrix protein)
- CSF2RB (colony stimulating factor 2 receptor subunit beta)
- CXCL5 (C-X-C motif chemokine ligand 5)
- CXCL8 (C-X-C motif chemokine ligand 8)
- DAD1 (defender against cell death 1)
- DCN (decorin)
- DPP4 (dipeptidyl peptidase 4)
- FBLN1 (fibulin 1)
- FHL1 (four and a half LIM domains 1)
- FKBP14 (FKBP prolyl isomerase 14)
- GDE1 (glycerophosphodiester phosphodiesterase 1)
- GGCX (gamma-glutamyl carboxylase)
- GPM6A (glycoprotein M6A)
- GUSBP3 (GUSB pseudogene 3)
- HCAR3 (hydroxycarboxylic acid receptor 3)
- HGF (hepatocyte growth factor)
- HPSE (heparanase)
- IFITM3 (interferon induced transmembrane protein 3)
- ITGAV (integrin subunit alpha V)
- KCNJ15 (potassium inwardly rectifying channel subfamily J member 15)
- KDELR3 (KDEL endoplasmic reticulum protein retention receptor 3)
- LAMC1 (laminin subunit gamma 1)
- LAMP3 (lysosome associated membrane protein 3)
- LTBP3 (latent transforming growth factor beta binding protein 3)
- MMP9 (matrix metallopeptidase 9)
- MXRA5 (matrix remodeling associated 5)
- NBEAL2 (neurobeachin like 2)
- NDNF (neuron derived neurotrophic factor)
- NMU (neuromedin U)
- PAPSS1 (3'-phosphoadenosine 5'-phosphosulfate synthase 1)
- PILRB (paired immunoglobin like type 2 receptor beta)
- PLBD1 (phospholipase B domain containing 1)
- PPL (periplakin)
- PSPH (phosphoserine phosphatase)
- RUBCNL (rubicon like autophagy enhancer)
- SCARB2 (scavenger receptor class B member 2)
- SCYL3 (SCY1 like pseudokinase 3)
- SELENOW (selenoprotein W)
- SEMA3C (semaphorin 3C)
- SEPTIN10 (septin 10)
- SLC1A1 (solute carrier family 1 member 1)
- SORD (sorbitol dehydrogenase)
- SULT1C2 (sulfotransferase family 1C member 2)
- TCTN3 (tectonic family member 3)
- THYN1 (thymocyte nuclear protein 1)
- TIMP3 (TIMP metallopeptidase inhibitor 3)
- TNFSF10 (TNF superfamily member 10)
- TNNC1 (troponin C1, slow skeletal and cardiac type)
- WASF1 (WASP family member 1)
- XIST (X inactive specific transcript)

Down-regulated or lower (150):
ADM, AFF1, ALDH1A1, APOLD1, ARID5B, ARL4C, AURKA, BAMBI, BHLHE40, BTG1, C2CD2, CAMK2N1, CCN1, CCNA2, CCNB1, CCNF, CCNL1, CD163, CDC25A, CDCA4, CEBPB, CHIC2, CLDN4, CLDN7, CXCL14,
DDIT4, DKK1, DLK1, DNAJB1, DSP, DUSP1, DUSP5, EDN1, EIF4A1, EIF5, ELF3, ETS2, FASTKD5, FOSL1, FOXG1, GABRP, GADD45A, GADD45B, GARRE1, GATA2, GATA3, GCH1, GCLM, GEM, GLDC,
HERPUD1, HES1, HILPDA, HMOX1, HOXA10, HSPB8, ID1, ID2, ID3, IER2, IER3, IER5, IGHD, IGHM, IGKC, IGKV1-5, IGKV4-1, IGL, IGLJ3, IGLV2-23, INSIG1, JAG1, JARID2, JUN, JUNB,
JUND, KAT6A, KLF10, KLF11, KLF4, KLF6, KLF9, KPNA2, KRT15, KRT6B, KRT7, KRT81, LDLR, MAFB, MAFF, MARCKS, MAT2A, MCL1, MYC, MYLIP, NEDD9, NFIL3, NFKBIA, NOP56, NR3C1,
NRN1, NUP62, NXT1, PCNA, PCSK1, PLK2, PPP1R15A, PROM1, PSMD12, RAP2B, RCAN1, RHOB, RIN2, RRS1, SACS, SATB2, SERPINB2, SERTAD2, SGK1, SIK1, SINHCAF, SLC2A3, SLC38A2, SMAD1, SMAD7,
SNRPB, SNRPE, SOX4, SPP1, SPRY2, STC1, SUV39H1, TBP, TBX3, TCIM, TFAP2C, TGFBR3, TGIF1, TIPARP, TMEM176B, TMPO, TOB1, TSC22D2, VEGFA, WEE1, XBP1, YRDC, ZCCHC2, ZFAND5, ZFP36L2
